Organism: Homo sapiens
Source: Harmonizome dataset NIBR DRUG-seq U2OS MoA Box Gene Expression Profiles
Set type: drug perturbation
Association: gene-drug perturbation associations by differential expression of gene following drug perturbation
Measurement: gene expression by RNA-seq

Increased expression (12):
CST3 RPS29 NDUFS4 RPS21 TMA7 MCM4 RPL35 RPL31 MT1E APRT YBX1 ELOB

Decreased expression (4):
- UBAP2 (ubiquitin associated protein 2)
- SPG21 (SPG21 abhydrolase domain containing, maspardin)
- NFKBIA (NFKB inhibitor alpha)
- LRRC37B (leucine rich repeat containing 37B)

Gene list: AF-65-CU85_0.1uM
Dose=0.1uM, 2-Amino-4-phosphonobutyric acid, mgluR6 Antagonists targeting GRM6 (Novartis, 2207)
Link: https://pubchem.ncbi.nlm.nih.gov/compound/2207
